Gene list: abamectin
Species: Homo sapiens
Database: Harmonizome dataset LINCS L1000 CMAP Chemical Perturbation Consensus Signatures
Description: Mixture of 80% avermectin B1a and 20% avermectin B1b. (Chemical Entities of Biological Interest Ontology, CHEBI_39214)
Set type: small molecule perturbation
Association: gene-small molecule associations by differential expression of gene following small molecule perturbation
Measurement: gene expression by L1000 assay

Increased expression (287):
DCAF4, PRKAG2, BRCA1, POLG2, DHRS2, OPN3, KRT33B, PHF11, ANGPT1, TTLL1, DNAJC24, PIH1D1, DYNLT3, PLEKHM1, EXTL2, KRT34, KLHL28, HEXA, ZKSCAN3, LGR4, TRH, EVI5, GSR, ATP5MC1, GALC,
TPI1, ITIH2, PAX8, GNA11, PLOD2, IGF2BP3, RPS4Y1, NFKB2, ZNF669, TPP2, INSL5, POLDIP2, TTC23, UXS1, NEUROD1, FAHD2A, TMEM147, ABHD14A, EMID1, PTPN6, CD79B, MDH1, HOXC6, SPIB, PTGES,
UNC5C, ECE2, GLI2, CEP41, SNX11, ZNF345, UCHL3, FEZ2, ZC2HC1C, ARL4D, MINDY1, IL33R, ELP1, SOHLH2, TEAD3, ANAPC13, SCAF4, CA12, LRRC32, LSM12, KPNA1, CUL5, CDH16, CYBB, MBNL3,
KCNG2, PIK3CG, NARS1, GTF3A, CCZ1B, CCDC198, UBA5, HOXC8, SNX5, PLSCR1, OR1D2, SIGLEC15, ALDH3A2, PAPPA2, EFHD1, CYP17A1, RBBP4, DUSP22, KYAT1, HEATR1, DEPP1, FCF1, GLUD2, PDE1C, PGRMC2,
MED4, KLHL3, RIOX2, CORO2B, SLC46A3, FGG, SNORA21, TERT, DRG2, MAP3K19, SDHD, GLUD1, CEP70, KCNE4, CALCOCO2, C1RL, UXT, ZNF185, HOXC10, NEK9, GPX3, RUFY3, HSD17B8, CCR8, ZNF562,
HSP90AA1, GSTT1, NDUFC1, C14orf93, HLA-DMA, ERG28, MTF2, SLPI, CHPT1, ERICH1, CACNA1I, SHOX, OGG1, HLA-G, KDELR3, EZH1, RAB27A, NGRN, MRPS31, CARS2, F3, CETP, NMNAT2, PLCXD1, RSAD1,
VPREB1, TIAM1, HOXC5, BAHCC1, MYT1L, HS2ST1, CD177, RBX1, SLC6A16, SMUG1, NUP43, DHRS3, ADH5, SLC9D1, TP53I11, TRAF3IP3, GCDH, PSORS1C2, NRTN, FARP1, DNAL4, BTBD18, VLDLR, CC2D2B, CCR3,
FOXO1, SYT13, S1PR2, EPS15, ZDHHC24, GRIA4, SLC26A4, C1GALT1, EXOSC7, PCOLCE2, SLC25A37, HTR3A, RAB31, PDGFRB, PCDHGC3, HACD3, ARHGEF9, HDDC2, DLG2, SNU13, GGT5, OR1G1, DPYD, ALDH1L1, MIEF1,
DSCC1, CCDC69, UBE2M, IGFBP7, PTPRCAP, UTS2, GJA1, ATP6V1D, ODAD2, FAM162A, BBOF1, PPFIBP1, SNX29, SIGLEC5, AANAT, DNAAF2, ICAM3, TG, POLR1D, IFI44L, KRT33A, MAGEC2, SLC20A2, TAP2, GABRE,
CP, CYC1, VPREB3, RASIP1, MUC16, SPOP, SLC47A1, LRRN2, CACNB2, QRSL1, RPS15, RRAGD, ITGA1, CNPY3, WNT7A, SALL1, ZNF573, TSHR, PLA2G12A, GNG5, HTR5A, CYCS, BEX4, TSPAN7, CSNK1E,
DNMT3A, IGFBP5, APBB3, OSBPL3, SIRT5, COPZ2, SRY, SRP9, ZNF165, DZIP3, ABCA11P, ARL5A, APBB1, QPRT, WDR7, MIS18BP1, ITM2A, NRCAM, BMP5, ZNF529, ABCC2, CTSW, NDUFV1, DEPTOR, TRIM5,
AGMAT, EDA, SKAP2, NLGN4Y, KIAA1549L, TMEM53, COLEC11, USP24, MAGEA12, IVD, OR1A2, CTBS

Decreased expression (327):
CSK LIPF AFF4 DUSP3 NPDC1 PNLIPRP1 SPAG4 CBLIF ATP4B DACH1 GPC4 C2CD5 MEFV DPEP1 CASP10 GREM1 REG3A CTRL GPSM2 TEX10 NOS3 LDB3 HTR6 TRIM33 CELA3A
ADRA2A TUBB6 STX17 CPA1 ETNK1 ESRP1 ESRP2 TAB2 UTF1 VPS37C GPR162 MFSD6 CCL24 WDR45B TDRD7 VANGL1 RAB5A KCNV2 DOP1B MYO5A KLK12 ATAD2B GP2 ARHGEF12 CTRC
B9D2 ZNF528 ICA1 CLPS CPA2 PDIA2 CLEC5A MANSC1 MUC6 PAN2 RPRM EDAR DMRT1 GIP DCX LCMT2 PHEX CERS6 PPCDC SOX2 STK38L LRTM1 RFX5 APOBEC1 BCL2L14
CELP CPNE1 MBTPS2 EPN3 MNX1 TRIM48 AGFG2 PNLIP CELA2A NETO2 GPBP1L1 BDH1 NADSYN1 NOL4 SH3BP5 ZNF710 KCNE2 PLCB3 FOLH1B MYOM2 DAG1 CD300C TRIM15 PAIP2B NACAD
NFE2L3 GSTT2 STARD5 TBC1D12 H2AJ GALNT7 AOC4P OR7C1 REEP2 LHX6 PDK1 PYGM TRAF5 MYCT1 PAX9 CELA3B ALDH7A1 TXNL4B IL5RA SKIL RESF1 SGSH FAM163A BCAS3 VAV1
RNF41 TRIM14 PLCL2 PLK1 LYZL6 BPHL SPDEF CTRB2 CREB1 LMTK1 CGREF1 PIK3C2B RBKS NR4A3 SERPINB6 ERGIC3 FBP1 IFT81 GCC2 DSE PRSS1 PSD CYFIP1 GPR183 KLK3
CIAO3 TSPAN15 MCL1 TRPM1 NCF2 PDE3A NRBP1 CELA2B ZNF263 KLK2 RRP8 CORO1C ZNF3 NCK2 MED21 GRIA3 ST6GALNAC2 PTPRO USP15 SPOCK3 DPH2 RYBP KIR3DL1 PTPN12 CACNA1D
ZC3H7A SHB GOLGA4 BLTP3B FIS1 EEF1A2 AREG SRGAP3 RAF1 ZBTB39 FILIP1L CHRDL1 BBS10 ZNF816 HSD11B1 PI4KB LINC00115 KANSL3 DEF8 ZNF835 GADD45G CPD AMBRA1 PITPNA TPD52
OR7C2 TTC13 DCTN5 ECPAS DNM3 FBXO28 CEP72 GFPT1 H2AC25 KLHL41 PPP2R3C GON4L CDK5R1 TNNC2 ASPHD1 OPHN1 CAB39 UIMC1 MAP4K5 HDAC4 TCTN2 MUS81 FZD3 TOR4A DNAI7
SPON2 POU4F2 HNF1A MAML1 SLC26A6 EREG IL18R1 YAF2 CBFA2T2 AMPD1 OGFR CCT2 IL15RA DKK2 LUC7L MERTK PFKFB3 PENK LDLRAP1 GFOD2 FAAH FAM107A EMC1 LRP12 CSNK1D
SPATS2L TCF12 PCDH7 PEX1 PPM1H FRK DHX32 REG1A FAM124B FBXO46 SERPINI2 TUT7 ZDHHC17 CDC42SE1 TRIM17 KLF8 SYT5 SCN8A NHERF2 FAM32A UBAP1 CHERP STIP1 GALR2 ZNF235
MYH6 ATF6 RELA ENOSF1 B3GALT5 PAGE4 INTS13 PPARD GIN1 PGAP1 MOBP TDRKH TJAP1 PRKAR2B TUBB3 SLC5A1 EXOSC10 ABCB1 ZBTB40 NVL BAIAP3 PCCA ZNF215 PPM1A GFOD1
MADCAM1 PRKRIP1 WBP11 COG4 FBN1 ATP2A1 KLHL18 TINAGL1 ZC3H11A BCAT1 TSPYL5 AUP1 FASTKD4 ANKZF1 ISL1 UBE2E1 FCER1A ABTB2 CXCR3 WDR82 COLGALT2 XIAP MCM9 TSR2 NKX2-5
TNR SIRPA
